Gene list: K562 MK-0752 1ΜM 24H
Species: Homo sapiens
Database: Enrichr library Sciplex Drug Perturbation Signatures 2025
Set type: genes differentially expressed after treatment with a drug or compound
Resource: https://jaspar.elixir.no/

Up-regulated or higher (500):
UBE2Q2 ACO2 POLR2D USP9X CAMKMT IDE UTRN HSDL2 PCNT SCG3 EHD1 GAB2 RAPGEF2 FNDC3B CEP57 POLR3C SENP5 GSK3B CD2AP CEP89 CNBP PDLIM5 AFMID SAMD8 TBC1D32
TUBGCP4 CYRIB NDFIP1 TENM1 SMC4 CDC42BPA DDHD1 RHBDD1 STX5 RNF34 UBAP1 RPL13A LRRC4B PNISR PDE4DIP PHLPP1 COP1 THOC2 FAM133B QKI SETD2 NUP210 KLHL8 ARHGEF2 TBC1D5
ACYP2 SLC2A1 SRPK2 SSB WRN ARHGAP35 CHFR LPGAT1 TMEM120B MINDY3 ZBTB7A CEP20 NR6A1 UHMK1 BLTP3A ALDH1A1 SCFD1 KCNQ5 RMDN3 RNPEP ATRX USP48 PPA2 E2F3 PTH2R
NBEAL1 HS2ST1 EP400 AGAP1 SYNGAP1 YARS1 STXBP5 INPP5B STAU2 MBOAT2 GNPDA1 ROBO2 SSH2 USP4 MICU1 UBE3D INVS ELMOD3 PIGL CLASP2 ITSN2 RAD51B RSRC1 B4GALT5 PAFAH1B1
TOP3A ITCH ZNF143 ST3GAL2 TNRC6B BRD1 DCP2 HERC1 H4C8 IMPDH2 SCMH1 ATXN2 ASXL2 UBR3 TRIB3 RARS1 EXOC7 MCPH1 DENND1A WWOX HIVEP1 ESYT2 NEDD4 ARPC5L HNRNPD
IARS1 SEPTIN6 ADGRL1 RNGTT SFTPA2 PRC1 PRKCQ VPS13B RPS3 PSME3IP1 ASH1L DNAH8 MARCHF3 PMM2 TMEM94 ATG5 PPP3CA ZCCHC7 ZNF714 ACTR3B OSBPL9 VWDE CAMKK2 RNF168 AK2
ENSA MAP4K3 CREBRF SOAT2 UBR5 GPAT3 RSRP1 RPL30 BIRC6 USP32 DCAF6 DNAJC6 CNOT4 AHI1 TMEM44 PHF21A ESCO1 INTS6L XPR1 SERTAD2 POLK ADGRB3 MFHAS1 UBAP2 PPM1E
FBXL13 GMDS ACVR1 MAN1A1 MACO1 TASP1 TXLNG ZSWIM6 SGMS1 CLSTN1 SETX KIF13A TAF8 SLC25A37 MICALL2 SNX1 FOXP1 KSR1 PDE7A MLLT10 LYN LMBR1 TRA2A EEF2K APTX
FAM120A TNPO3 RNF111 CUL4B LSM7 ATP6V0A1 ARL5A SPNS1 MBD5 YDJC SSR3 CD58 GTF2E2 SERPINA2 CYBRD1 SPATS2 GALNT15 CHORDC1 CAMK2G STRBP CLIP1 ATP11B TTF2 NCAPG VWA8
TIAM2 YBX1 ARHGAP6 MTCH2 ZEB2 NAV1 NARS2 LRCH3 SREBF2 DHRS3 MED13 EZH2 RRP1B SESN1 MAPKAPK2 CIRSR BAZ2B DDI2 TAF15 BRCA1 MOV10 ZFPM2 QPRT SIK3 PRRC2B
NIBAN1 AHDC1 CHD1L TMEM164 FAF1 SEPTIN7 WDR4 NUP43 FKTN RBFOX2 KCNAB2 ORAI2 SUSD1 FCHSD2 ZDHHC17 MBTPS1 LNPEP FLNC AMN1 KIAA0319L WDR12 SLTM RSBN1 LRIG1 DHX30
PDS5A TCERG1 THOC1 ZNF804A ZFP36L1 ZNF846 DSCAM SLC2A13 VPS41 ABHD18 NPEPPS DLG1 SAE1 SIMC1 CALR LDAH IGHMBP2 FTO AXIN1 MTHFR NUP133 XRCC6 PPP6R3 TFDP2 PUM2
ARL15 EPS15 STK35 MACF1 SMG5 RCSD1 SMG7 ZNF207 TLK1 SLC35F2 SMYD2 DOCK9 COASY SORT1 USP6NL PUM1 ARID2 DYM OS9 GON4L DLGAP3 CDK5RAP2 SMARCC2 ARIH1 MFGE8
RBM6 EPB41 TMED8 UBE4B FBXW7 ACER3 PIP5K1A FAM13A NUP62 CPED1 IGF2BP3 RYR1 AMFR RNF145 SMC5 PRKAR2B PPM1F TET3 BMP2K GLS2 KLHDC10 SRRM1 FBXO42 SNW1 NFAT5
BRAF WNK1 MARK2 ATP6V1A SIPA1L3 COMMD1 CENPP HDAC2 TNRC18 SMAD6 FAR1 RNF215 ZFAND3 PPP1R9B ABCC1 NUMA1 ABCA3 PIAS1 CLNS1A IGF2BP2 INTS6 KIZ LARP1 BUB1B CLYBL
CNST CARNMT1 ATM ARID4A PIK3C2A SNAPC3 AKIRIN1 NSD3 RPS6KA3 HNRNPM SND1 MED13L MAP3K4 PI4KA VAMP2 TMOD3 BLVRB FRYL SMIM44 PEAK1 MORC3 PTPN12 PRPF40B ZNF627 MARCHF8
PRKAR2A BRIP1 SLC25A42 HECTD1 PRMT2 TUT4 HBA2 ZFAND6 EEIG2 FNBP1 POFUT4 CCDC12 H3C4 SORCS1 LRBA SPIRE1 GIT2 DHX36 HBE1 SUMO2 KIF21A LYPLA1 ZBTB20 LRP10 SNX9
EHBP1 PLOD3 LETMD1 RNASE1 ZNF440 LYRM4 SEL1L BCL2L13 KCTD20 MAP3K14 FKBP14 PRKAB1 HIP1 TTC28 PHF3 YIF1B PPP1R12B UHRF2 HBS1L MYCBP2 TRPC4AP WDR76 ATG13 ANK1 AAK1
ARHGAP28 PSMC6 HS3ST3A1 UBE2H NIPBL NUMB RPS4X PEX7 GFPT1 NDUFA10 PCED1B SEC23A NBAS RERE BAZ1A CMC4 CRTC3 ZMIZ1 TMEM131L GSE1 KDM5A ACTN4 LINS1 ZNF37A TGFB1
CIZ1 MECP2 USP49 GNPAT KIAA1958 TIPIN LNX1 PIP5K1B ZNF609 AIG1 MBNL1 ATP5MC1 RPL18 AGPAT3 CHPT1 DNA2 PALS1 GPD2 COPS3 ASPH ELOVL6 ASCC3 NCOA6 RAB10 TRRAP

Down-regulated or lower (500):
AARS1, ABCA7, ABL2, ACACA, ACIN1, ACSL3, ADAM9, ADGRE2, ADGRV1, AFF1, AGO1, AGO3, ANAPC1, ANAPC7, ANP32B, ANTXR2, AOPEP, AP2B1, APBA2, APLP2, APPBP2, ARAP1, ARHGAP11B, ARID4B, ARL8B,
ARMH3, ARRB1, ASPM, ATAD2B, ATF7IP2, ATP2A2, ATP6V0E1, ATXN7L1, AVL9, BACH2, BCAS3, BCL2L1, BCOR, BOD1L1, BPTF, BRD2, BRD4, BSG, BTRC, BUB1, CALN1, CALU, CANX, CAP1, CAPN2,
CASS4, CCDC47, CCDC6, CCDC88A, CCDC88C, CCM2, CCT5, CD44, CD55, CDC37, CDCA8, CDK12, CDK6, CDKAL1, CDYL, CENPC, CENPE, CENPF, CEP135, CEP290, CEP350, CERS6, CERT1, CHCHD3, CHD1,
CKAP5, CLIC1, CLIC4, CNKSR3, CNOT1, CNOT10, COA1, COMT, COPS6, COX8A, CSDE1, CSNK2A2, CTCF, CTSC, CUL2, CWC27, DAPK1, DARS1, DBT, DCAF7, DCHS2, DCTN4, DDX46, DGCR8, DGLUCY,
DHCR7, DHDDS, DHX15, DIAPH1, DIAPH3, DIS3L2, DLG5, DNAJC2, DNMT1, DNPEP, DPY19L4, DSPP, DST, DYNC2I1, EEF1D, EGFL7, EGLN1, EIF3I, EIF5B, ELL2, EML4, ENO1, ENOSF1, ENPP3, EPHB6,
ERC2, ERI3, ESF1, ESRRB, ETFA, ETV6, EXOC2, EZR, FAAP20, FAF2, FAM193A, FAM222B, FARSB, FASN, FAT1, FBXO46, FDPS, FHIT, FLAD1, FLNA, FLNB, FLT1, FTL, FUBP3, FXR1,
GABRG3, GAPDH, GATAD2A, GCFC2, GEN1, GFOD1, GIGYF2, GLO1, GLUL, GOLGB1, GPC5, GRB2, GSPT1, GTF2F1, H2AZ2, H2BC11, HBG1, HBG2, HDGF, HEATR1, HECTD4, HERC2, HMGCS1, HMMR, HNRNPA3,
HNRNPU, HPRT1, HSP90AA1, HSP90AB1, HSP90B1, HSPG2, IARS2, IGF1R, IGF2BP1, IL27RA, IMMP1L, IMMT, IPO7, IQGAP1, IQGAP2, IREB2, ISG20L2, ITGB1, JMJD1C, JUND, KANSL1, KDM4B, KDM4C, KDM5B, KIF14,
KIF2A, KIF2C, KLHDC3, KMT2A, KMT5B, KNTC1, KPNA6, KRIT1, KRT18, KRT8, LAMP2, LAPTM4B, LARP4B, LARS1, LBR, LDLR, LIMS1, LIN28B, LOC112694756, LONP1, LPIN1, LRP12, LRRC61, LSG1, LSM14A,
LTBP1, LUC7L, LUZP1, LYRM7, MACC1, MAGT1, MAML2, MAN1A2, MAP2K5, MAP3K5, MAP4, MARCHF6, MAZ, MCM7, MCM9, MDM2, MED14, MEF2C, MEIS2, METTL8, MGA, MGAT5, MIA3, MKLN1, MKNK2,
MPC1, MPG, MPHOSPH10, MRPL13, MRPS18B, MRPS34, MRTO4, MSH2, MSN, MTCL2, MTFR1, MTMR14, MTMR3, MTOR, MTR, MUSK, MVD, MXI1, MYB, MYO16, MYO18A, MYO1D, NAA15, NAP1L1, NCAM2,
NCAPD2, NCKAP1, NCOA3, NDC1, NDUFAF6, NDUFS4, NFATC2, NFATC3, NHP2, NLK, NMU, NR2F2, NR2F6, NR3C1, NRIP1, NSMCE2, NT5C2, NT5DC1, NUCKS1, NUP107, NUP214, P4HB, PABPC4, PAFAH1B2, PARD3B,
PARN, PCDH9, PDCD6, PDIA6, PDXK, PEX14, PFKFB3, PGK1, PHACTR4, PHF12, PHKB, PIK3R4, PLBD2, PLCL1, PMEPA1, PNPT1, POLR2L, POLR3E, POTEF, POU2F1, PPA1, PPHLN1, PPIB, PPP1R12A, PPP6R2,
PRDX2, PRKAA1, PRKCA, PRKCB, PRKCSH, PRKD3, PRKDC, PRMT3, PRPF40A, PRR16, PRRC2C, PSMD14, PTK2, PTK2B, PTMS, PTPN11, PTPN2, PTPN7, PTPRA, PTPRJ, PUS7, QARS1, QRSL1, RAB11FIP1, RAB21,
RAB5A, RAP1A, RBM15, RBM33, RBPJ, RC3H1, RELN, RFWD3, RHOA, RILPL1, RNASE3, RNF138, RPL19, RPL27A, RPL28, RPL8, RPLP1, RPS15, RPS17, RPS6, RPS8, RPTOR, RSL24D1, RTN4, RUFY2,
RUNX1, RYBP, SACK1A, SAFB2, SAMSN1, SCARB1, SCARB2, SCD, SCFD2, SCLT1, SDHAF3, SEC61A1, SELENOF, SEMA4B, SEPTIN9, SET, SFPQ, SFSWAP, SFT2D2, SGO1, SH2B3, SIRAL2, SLC16A1, SLC19A1, SLC1A5,
SLC25A33, SLC2A3, SLC38A6, SLC39A11, SMARCA4, SMC3, SMG1, SMYD3, SNX14, SNX3, SON, SPC25, SPG11, SPRED1, SQLE, SQSTM1, SRRM2, SSBP3, SSR4, SSRP1, ST6GAL1, STAT3, STAU1, STEAP1B, STON2,
SUCLG2, SUPT3H, SUPT6H, SYNJ2, TAF4B, TBC1D22B, TBCK, TBL1X, TCF7L2, TET1, TET2, THADA, THRB, TIMM44, TIMM50, TIMP1, TM9SF4, TMEM209, TMEM59, TMEM87A, TMOD1, TMSB10, TNPO1, TOP2A, TOP2B,
TPI1, TPM4, TPR, TPX2, TRAPPC8, TRIM37, TRIM56, TTC7B, TUBA1B, TUBB, TUSC3, TXNDC12, TYW1, U2SURP, UAP1, UBE2D2, UBE2G1, UBE2L3, UBE2N, UBE3A, UBTF, UCK2, UGGT2, UPF3A, URB1,
USP15, USP25, USP37, UVRAG, VCL, VDAC2, VIM, VOPP1, VPS54, VPS72, WASF2, WDR70, XPO1, XRCC4, ZC3H13, ZC3HAV1, ZKSCAN1, ZMYM4, ZMYND8, ZNF292, ZNF431, ZNF789, ZRANB2, ZRANB3, ZSCAN5A
